Organism: Rattus norvegicus
Source: Enrichr library DrugMatrix
Set type: genes differentially expressed in rat or human cells and tissues after a compound
Resource: https://ntp.niehs.nih.gov/drugmatrix/

Up-regulated or higher (276):
LOC120102456, Dpp7, Hrg, Rbm8a, B3GNT1, Palm2akap2, Acadl, Vps51, Nqo1, Nfe2l2, Ergic1, Slc4a4, Herpud1, Tob2, Pgcka1, Mrpl15, Zfp36, Ctsh, Ndufa3, Rnps1, Pcbp1, Ggh, Ube2f, Pyroxd2, Acadvl,
Epcam, Bag3, Mat2b, Hmga2, Mcrip2, Retsat, Rps3a, Fth1, Shmt2, Ankrd37, Btg2, Gclc, Cox19, Mrfap1, Inmt, Rin2, Cdc42, Rad23b, Akr1a1, G6pc1, Agxt2, Srxn1, Arl2bp, Rps8, Slc25a45,
Sdhb, Gss, Folr1, Ednrb, Adora3, Gstt3, Cebpd, Ptcd3, Cyb5a, Upb1, Lrpprc, Ephx1, Lyplal1, Psmd2, Rps20, Mtarc2, Mrpl43, Gsr, Acaa2, Adap2, Slc22a18, Slc37a4, Spsb1, Slc20a1, Golga4,
Hadh, RGD1563521, Kgd4, Psat1, Osgin1, Cdv3l1, Vegfa, Acsl3, Ftcd, Decr1, Zc3h15-ps3, Ddx50, Lypla2, Ctsl, Slc25a33, Lamtor3, Lamp2, Txn1, Dusp3, Ube2j2, Eps8, Prdx1, Prodh1, Cox5a, Hao2,
Tnfrsf12a, Slc22a12, Arl8b, Wbp2, Dlc1, Arf4, Timm17a, Rhoc, Tmed9, Tmem134, Ugdh, Mgp, Dync1i2, Klf6, Zfp354a, Sypl1, Uqcrc2, Ap2m1, Ifrd1, Abhd17c, Crat, Gldc, Rps17, Fxyd2, Atp1b1,
Tacr1, Ip6k1, UGT1A6, Sert1, Pnrc1, G6pd, Sptbn1, Tcp1, Gclm, Glb1, Arid2, Hacl1, Dnajb9, LOC690109, Nat8f3, Tmem252, Atp6v1a, Ctsf, Apoe, Cideb, Vmp1, Ripk4, Tor1aip1, Ndufs7, Nr0b2,
Kmo, Rpl6, Rhoa, Lamtor2, Hmox1, Coprs, Rarres2, Igsf11, Dnajc8, Atp6ap2, Ube2b, Lrpap1, LOC302085, Nus1, Ube2g1, Mif, Kcna2, Per1, Atp2b1, Itprid2, Cipc, Ezr, Uap1l1, Bzw1, Glyatl2,
Prodh2, Crem, Cltc, Snx5, Anp32a, Acaa1b, Gsta2, Cisd3, RGD1564906, Akr7a3, Btf3, Csde1, Mpst, Nr1h4, C7h8orf82, Depp1, Sorbs1, Galnt2, Atf3, Gstm1, Gsta3, F3, Usp2, Papss2, Spns1, Cpt1a,
Slc6a18, Tsc22d4, Enpep, Tspan3, Mrps35, Numb, Rheb, Napa, Crtap, Sat2, Glod5, Ntmt1, Aadat, Dynll2, Mdh1, Dgkg, Cryz, Pex13, Zbtb7a, Calml4, Gars1, Txnip, Rab6a, Gstp1, Slc17a5,
Vdac3, Acy1, Ptgds, C1qbp, Ndufb8, Hnrnpm, Prelid1, Nnt, Secisbp2l, Ddc, Etnk1, Nipsnap1, Marchf6, Pck1, Ndel1, Grhpr, Slc40a1, Src, Ciapin1, Adtrp, Pts, Ddit4l, Bdh2, Pxmp4, Acox1,
Adh1c, Plpp3, Gadd45a, Stradb, Stat3, Immt, Slc7a7, Abcc4, Igfbp3, Fuca1, Tsku, Nsmaf, Hspa8, Gnptg, Tst, Zwint, Klf9, Rnf19a, Dnaja2, Ppcs, Gipc2, Selenbp1, Ldhb, Clk4, Podxl

Down-regulated or lower (324):
Abhd14a, Abhd14b, Acadm, Acsm2, Acss2, Acta2, Adam10, Ahcy, Akr1b1, Akt1, Alas2, Amacr, Anapc5, Ankmy2, Ankrd10, Anpep, Anxa5, Apoo, Aqp7, Armc10, Arpin, Aspg, Atp1b3, Atp5f1a, Atp5f1d,
Atp5mc1, Atp5mc2, Atp5mc3, Atp5pb, Atp5po, Banf1, Bckdhb, Bckdk, Bkgd, Bnip3l, Bola3, Bpnt1, Bri3, Bsg, Btbd1, C10h5orf15, C13h1orf116, C18h18orf32, Calb1, Calm2, Calm3, Camk1, Canx, Ccdc47, Ccng1,
Cd63, Cd74, Cdc50a, Cdh1, Cdo1, Cela1, Ces1c, Cggbp1, Chd1l, Churc1, Ciao2a, Clcnka, Cltrn, Cmbl, Cmpk1, Cog2, Col4a1, Comt, Copz1, Cox7a2l, Cox7b, Crym, Cstb, Ctdsp1, Ctsd,
Cxxc5, Cycs, Cyp4a8, Dao, Dcxr, Defb1, Dek, Dhtkd1, Dio1, Dmgdh, Dnpep, Dram2, Dstn, Dusp7, Echdc2, Echs1, Eef1b2, Egf, Ei24, Emc3, Eps8l2, Esd, Ethe1, Ezh1, Faap24,
Fahd1, Fahd2a, Fam111a, Fbln5, Fhl1, Fkbp1a, Flna, Fmc1, Fmo3, G0s2, Galnt11, Gatm, Gbe1, Gc, Gdi2, Gnb1, Gng13, Gpx3, Grpel1, H1f0, Haao, Hbp1, Hibadh, Hk1, Hmgn1,
Hnmt, Hnrnpk, Hoga1, Hp1bp3, Hpcal1, Hsbp1, Hsd11b2, Hspa4, Hspe1, Ibsp, Id3, Id4, Igfbp5, Isyna1, Itm2c, Jup, Kdelr2, Kifc1, Klhdc8a, Kmt5c, Krt7, Lactb2, Lage3, Lamp1, Lamtor4,
Ldha, Ldhal1, LOC100910973, Lrp2, Lyz2, Mal2, Manba, Mavs, Mcee, Med1, Mgat3, Micos10, Mpc1, Mpnd, Mrpl28, Mrpl53, Mrps23, Mrps33, Mrps5, Ndfip1, Ndrg1, Ndufa5, Ndufb10, Ndufb5, Ndufv2,
Nek7, Nid2, Nit2, Nop53, Nptxr, Nr2f6, Nrep, Nudt16l1, Nudt4, Odc1, Oplah, P4hb, Pabir1, Pah, Pawr, Pccb, Pdcd6ip, Pdcd7, Pdia3, Pdk2, Pfdn5, Pgrmc1, Phb2, Pklr, Plac8,
Plau, Plbd2, Pllp, Popdc2, Ppp1cc, Ppp1r18, Ppp1r1a, Ppp2r1b, Prc1, Prdx2, Prph, Prss8, Psma4, Psmb3, Psmb7, Psme1, Psph, Ptger3, Pth2r, Ptpn11, Pttg1ip, Rab11a, Rab11b, Rab17, Rab29,
Rack1, Raly, Ran, Ranbp1, Rap1gap, Rbbp7, RGD1561181, Rida, Rnaset2, Rnf10, Rnf130, Rpl10, Rpl10a, Rpl12, Rpl23, Rpl32, Rpl39, Rps10, Rps11, Rps19, Rps6, Rpsa, Rrp7a, RT1-Da, Rtl8a,
S100a1, S100a16, S100a4, Samm50, Sdcbp, Sec22b, Selenof, Selenop, Serp1, Sesn1, Skap2, Slc19a1, Slc22a2, Slc25a10, Slc25a30, Slc29a3, Slc31a2, Slc35b3, Slc39a8, Slc3a1, Slc7a12, Slco1a1, Smad5, Snn, Snw1,
Sostdc1, Sparc, Spp1, Srsf5, Ssr2, Stmn1, Sult1c2a, Swi5, Tagln, Tagln2, Tbc1d10a, Tbca, Tff3, Tfrc, Thada, Tln2, Tm9sf2, Tmbim6, Tmed2, Tmed4, Tmed7, Tmem14c, Tmem183a, Tmem256, Tmlhe,
Tmpo, Tnfsf12, Tns1, Tpm4, Tprg1l, Tpt1, Tram1, Trim28, Trir, Tspan8, Tuba1b, Tubb5, Txndc15, Umod, Uqcrh, Use1, Washc3, Wfdc2, Wls, Ybx1, Ypel3, Zfp36l1, Zfp36l2, Zfx

Gene set: Ferrocene-330 mg/kg in CMC-Rat-Kidney-1d
